Ataluren_NCI-H1792
Homo sapiens, Harmonizome dataset Tahoe Therapeutics Tahoe 100M Perturbation Atlas

Ataluren perturbation in NCI-H1792 cell line (Tahoe Therapeutics)

Set type: drug perturbation
Association: gene-drug perturbation associations by differential expression of gene following drug perturbation
Measurement: gene expression by RNA-seq

Increased expression (100):
- HIF1A (hypoxia inducible factor 1 subunit alpha)
- HNRNPA1 (heterogeneous nuclear ribonucleoprotein A1)
- NAMPT (nicotinamide phosphoribosyltransferase)
- AKAP12 (A-kinase anchoring protein 12)
- MYH9 (myosin heavy chain 9)
- NPC1 (NPC intracellular cholesterol transporter 1)
- USP34 (ubiquitin specific peptidase 34)
- HSP90AB1 (heat shock protein 90 alpha family class B member 1)
- EFNA5 (ephrin A5)
- OS9 (OS9 endoplasmic reticulum lectin)
- PRRC2C (proline rich coiled-coil 2C)
- ITGB1 (integrin subunit beta 1)
- PTPN12 (protein tyrosine phosphatase non-receptor type 12)
- KMT2C (lysine methyltransferase 2C)
- ELL2 (elongation factor for RNA polymerase II 2)
- CTNND1 (catenin delta 1)
- SMAD3 (SMAD family member 3)
- PCBP2 (poly(rC) binding protein 2)
- OGA (O-GlcNAcase)
- GPRC5A (G protein-coupled receptor class C group 5 member A)
- FLNB (filamin B)
- ARHGAP5 (Rho GTPase activating protein 5)
- PRELID2 (PRELI domain containing 2)
- PDIA6 (protein disulfide isomerase family A member 6)
- KDM3A (lysine demethylase 3A)
- NAV2 (neuron navigator 2)
- ESYT2 (extended synaptotagmin 2)
- UBA6 (ubiquitin like modifier activating enzyme 6)
- SFTPA2 (surfactant protein A2)
- UGCG (UDP-glucose ceramide glucosyltransferase)
- FAM13A (family with sequence similarity 13 member A)
- SPAG9 (sperm associated antigen 9)
- PPFIBP1 (PPFIB scaffold protein 1)
- GOLGA4 (golgin A4)
- TRIO (trio Rho guanine nucleotide exchange factor)
- RBM39 (RNA binding motif protein 39)
- HNRNPU (heterogeneous nuclear ribonucleoprotein U)
- PELI1 (pellino E3 ubiquitin protein ligase 1)
- EEF2 (eukaryotic translation elongation factor 2)
- P4HA1 (prolyl 4-hydroxylase subunit alpha 1)
- RAB8B (RAB8B, member RAS oncogene family)
- NGLY1 (N-glycanase 1)
- ATP13A3 (ATPase 13A3)
- ADD3 (adducin 3)
- SOD2 (superoxide dismutase 2)
- SRRM2 (serine/arginine repetitive matrix 2)
- DSCAM (DS cell adhesion molecule)
- KIF5B (kinesin family member 5B)
- IL6ST (interleukin 6 cytokine family signal transducer)
- FAM3C (FAM3 metabolism regulating signaling molecule C)
- ANKRD11 (ankyrin repeat domain 11)
- ITGAV (integrin subunit alpha V)
- APP (amyloid beta precursor protein)
- RAB6A (RAB6A, member RAS oncogene family)
- ITCH (itchy E3 ubiquitin protein ligase)
- RICTOR (RPTOR independent companion of MTOR complex 2)
- BMAL2 (basic helix-loop-helix ARNT like 2)
- BIRC6 (baculoviral IAP repeat containing 6)
- JMJD1C (jumonji domain containing 1C)
- PJA2 (praja ring finger ubiquitin ligase 2)
- KLF7 (KLF transcription factor 7)
- CALR (calreticulin)
- KTN1 (kinectin 1)
- FMNL2 (formin like 2)
- MYO1B (myosin IB)
- SET (SET nuclear proto-oncogene)
- AMPD3 (adenosine monophosphate deaminase 3)
- BNIP3 (BCL2 interacting protein 3)
- SAMD4A (sterile alpha motif domain containing 4A)
- CSDE1 (cold shock domain containing E1)
- NBAS (NBAS subunit of NRZ tethering complex)
- SPRED1 (sprouty related EVH1 domain containing 1)
- ZNRF1 (zinc and ring finger 1)
- HNRNPDL (heterogeneous nuclear ribonucleoprotein D like)
- EIF3B (eukaryotic translation initiation factor 3 subunit B)
- ABCA1 (ATP binding cassette subfamily A member 1)
- HIVEP2 (HIVEP zinc finger 2)
- LSM14A (LSM14A mRNA processing body assembly factor)
- SREBF2 (sterol regulatory element binding transcription factor 2)
- ZEB2 (zinc finger E-box binding homeobox 2)
- DAB2 (DAB adaptor protein 2)
- UACA (uveal autoantigen with coiled-coil domains and ankyrin repeats)
- PDK3 (pyruvate dehydrogenase kinase 3)
- PTP4A2 (protein tyrosine phosphatase 4A2)
- TPM3 (tropomyosin 3)
- ZFC3H1 (zinc finger C3H1-type containing)
- AGFG1 (ArfGAP with FG repeats 1)
- B4GALT5 (beta-1,4-galactosyltransferase 5)
- TPR (translocated promoter region, nuclear basket protein)
- SMAD4 (SMAD family member 4)
- KLC1 (kinesin light chain 1)
- PFKP (phosphofructokinase, platelet)
- USP9X (ubiquitin specific peptidase 9 X-linked)
- BNIP3L (BCL2 interacting protein 3 like)
- SLTM (SAFB like transcription modulator)
- SYNCRIP (synaptotagmin binding cytoplasmic RNA interacting protein)
- DYNC1H1 (dynein cytoplasmic 1 heavy chain 1)
- ESCO1 (establishment of sister chromatid cohesion N-acetyltransferase 1)
- ANKRD36 (ankyrin repeat domain 36)
- NDRG1 (N-myc downstream regulated 1)

Decreased expression (100):
- GAPDH (glyceraldehyde-3-phosphate dehydrogenase)
- FTL (ferritin light chain)
- VIM (vimentin)
- HSPA5 (heat shock protein family A (Hsp70) member 5)
- TMSB10 (thymosin beta 10)
- RPLP1 (ribosomal protein lateral stalk subunit P1)
- ANKRD28 (ankyrin repeat domain 28)
- CD44 (CD44 molecule (IN blood group))
- FTH1 (ferritin heavy chain 1)
- FN1 (fibronectin 1)
- P4HB (prolyl 4-hydroxylase subunit beta)
- EGR1 (early growth response 1)
- ARIH1 (ariadne RBR E3 ubiquitin protein ligase 1)
- ZSWIM6 (zinc finger SWIM-type containing 6)
- RPLP0 (ribosomal protein lateral stalk subunit P0)
- RPS24 (ribosomal protein S24)
- NRG1 (neuregulin 1)
- PTMA (prothymosin alpha)
- ABL2 (ABL proto-oncogene 2, non-receptor tyrosine kinase)
- FOS (Fos proto-oncogene, AP-1 transcription factor subunit)
- PDE4D (phosphodiesterase 4D)
- RPS6 (ribosomal protein S6)
- FOSB (FosB proto-oncogene, AP-1 transcription factor subunit)
- RPL28 (ribosomal protein L28)
- AADAC (arylacetamide deacetylase)
- IER3 (immediate early response 3)
- LOC102724023 (glutamine amidotransferase class 1 domain containing 3B)
- MYC (MYC proto-oncogene, bHLH transcription factor)
- MAP1B (microtubule associated protein 1B)
- PKM (pyruvate kinase M1/2)
- NTN4 (netrin 4)
- RAB1A (RAB1A, member RAS oncogene family)
- TIMP1 (TIMP metallopeptidase inhibitor 1)
- S100A10 (S100 calcium binding protein A10)
- TPT1 (tumor protein, translationally-controlled 1)
- TNNC1 (troponin C1, slow skeletal and cardiac type)
- IGFBP3 (insulin like growth factor binding protein 3)
- POTEF (POTE ankyrin domain family member F)
- CD55 (CD55 molecule (Cromer blood group))
- ERN1 (endoplasmic reticulum to nucleus signaling 1)
- RPL19 (ribosomal protein L19)
- RPL34 (ribosomal protein L34)
- GLIS3 (GLIS family zinc finger 3)
- RPS29 (ribosomal protein S29)
- NFATC2 (nuclear factor of activated T cells 2)
- ATP2B1 (ATPase plasma membrane Ca2+ transporting 1)
- RPLP2 (ribosomal protein lateral stalk subunit P2)
- S100A6 (S100 calcium binding protein A6)
- HMGA1 (high mobility group AT-hook 1)
- HILPDA (hypoxia inducible lipid droplet associated)
- RAB7A (RAB7A, member RAS oncogene family)
- RPL12 (ribosomal protein L12)
- SERPINE2 (serpin family E member 2)
- RAD51B (RAD51 paralog B)
- VDAC1 (voltage dependent anion channel 1)
- RPS8 (ribosomal protein S8)
- MARCKS (myristoylated alanine rich protein kinase C substrate)
- MKLN1 (muskelin 1)
- SEC31A (SEC31 homolog A, COPII component)
- AHNAK (AHNAK nucleoprotein)
- RPL35A (ribosomal protein L35a)
- MAML3 (mastermind like transcriptional coactivator 3)
- RPS16 (ribosomal protein S16)
- MYADM (myeloid associated differentiation marker)
- LGALS3 (galectin 3)
- RPS21 (ribosomal protein S21)
- CDH13 (cadherin 13)
- RPL5 (ribosomal protein L5)
- RPS5 (ribosomal protein S5)
- RPS23 (ribosomal protein S23)
- GNB1 (G protein subunit beta 1)
- TGFB1 (transforming growth factor beta 1)
- MX2 (MX dynamin like GTPase 2)
- LOC112694756 (uncharaterized LOC112694756)
- TFPI2 (tissue factor pathway inhibitor 2)
- NFKBIZ (NFKB inhibitor zeta)
- EXT1 (exostosin glycosyltransferase 1)
- SUMF1 (sulfatase modifying factor 1)
- GPC6 (glypican 6)
- PTPRB (protein tyrosine phosphatase receptor type B)
- SYAP1 (synapse associated protein 1)
- UBC (ubiquitin C)
- COXFA4L3 (cytochrome c oxidase associated subunit FA4L3)
- NHS (NHS actin remodeling regulator)
- ACTG1 (actin gamma 1)
- LMNA (lamin A/C)
- TKT (transketolase)
- GNAS (GNAS complex locus)
- RPS25 (ribosomal protein S25)
- EMP1 (epithelial membrane protein 1)
- SYT1 (synaptotagmin 1)
- RPL32 (ribosomal protein L32)
- CLIC4 (CLIC family member 4)
- DPYD (dihydropyrimidine dehydrogenase)
- RPS11 (ribosomal protein S11)
- TMEM263 (transmembrane protein 263)
- RPL38 (ribosomal protein L38)
- RPS20 (ribosomal protein S20)
- LGALS1 (galectin 1)
- BTG1 (BTG anti-proliferation factor 1)
